Organism: Homo sapiens
Source: Enrichr library L1000 Kinase and GPCR Perturbations
Set type: genes differentially expressed after knockdown, knockout, mutation or overexpression of the named gene
Resource: https://clue.io/

Up-regulated or higher (300):
ACOXL, ACSL4, ACVR2B, ADRB1, ADTRP, AGRP, AKAP17A, ALMS1, ALX4, ANP32CP, AOC4P, ARFGAP3, ARHGEF4, ARMC9, ARMCX4, ATP6V0A2, ATP8B3, BBS7, BCAT2, BIN2, BLZF1, BNIP1, BPESC1, C3orf36, CACNA1C,
CACNA1G, CACNA2D1, CBLB, CCND3, CCNF, CDC27, CDKL1, CDS2, CDX1, CEACAM8, CEBPE, CENPQ, CFAP46, CHRNA1, CLDN14, CLOCK, CLUHP3, CNTN2, CRACDL, CRB1, CRLF1, CRYBB2, CRYGA, CT62, CTAGE1,
CYP2A7P1, DCAF4, DHX57, DKK2, DLGAP1, DMC1, DOHH, DR1, DYRK1A, DYRK4, EEF1AKMT2, ELAC2, EPB41L4A, FAH, FAM135A, FAM149B1, FAM224A, FAM50A, FAM50B, FBXO22, FERRY3, FICD, FLJ13224, FLJ20712, FOXD3,
FOXK2, FSHB, GALNT3, GAS8-AS1, GATB, GBX1, GCM2, GFPT1, GIPR, GLB1L, GNRHR, GPR183, GPR25, GPR63, GPR75, GRM1, GSC2, GTPBP10, GUCY1B2, GYS1, H2AP, H4C7, HAP1, HCG9, HES2,
HEXA-AS1, HOOK2, HOXA4, HPD, HRH2, ICAM3, IFNA16, IFNA2, IFNA7, IFT20, IL36R, IL4R, IL5RA, IL9R, INSL6, INTS3, JTB, KCNG2, KCNH6, KCNK7, KIF11, KIF16B, KIF25-AS1, KLF7, KLK14,
KLK15, KRR1, KRTAP4-7, KRTAP9-9, LAMA1, LAMB4, LAMC2, LCOR, LEP, LGALS13, LINC00472, LINC00574, LLPH, LMNA, LOC100129648, LOC100130331, LOC100131532, LOC257152, LRRC3, LTB4R2, MAGEB3, MAGEB4, MAP1LC3B, MAP2, MAP3K13,
MBNL3, MBP, MEAK7, MED20, METTL1, MFAP1, MGAT5, MIP, MIR622, MLH3, MLLT1, MORC1, MPIG6B, MPL, MRPL2, MRPL41, MRPS18A, MUSK, MUTYH, MYEF2, NEUROG1, NFKB2, NFKBIE, NKX2-5, NOP14-AS1,
NPEPPS, NPR2, NRF1, NXPH4, OMP, OR10H1, OR12D3, OR2F2, P2RX3, PAGE4, PANK3, PAPOLG, PAPPA2, PARPBP, PCDHGA11, PCDHGA9, PDE4A, PDE6B, PDK2, PDX1, PDZD7, PGLYRP1, PGS1, PLA2R1, PMCHL1,
POU2F3, POU3F3, PPARD, PPIEL, PPP1R2C, PPP4R4, PRAMEF12, PRDM11, PRDM4, PRLH, PRRX2, PSG11, PSG9, PTGDR, PTGES, PTGIS, QPCTL, RAB14, RAB32, RAB3GAP1, RAD21L1, RAI1, RBBP9, RBFA, RBL1,
RBMXL2, RECQL5, RINT1, RLN1, RNF17, ROBO4, RPGRIP1L, RUNX1, S1PR2, SCRT1, SI, SIK2, SLC14A2, SLC19A4P, SLC22A11, SLC35F5, SLC4A10, SMAD6, SMC5, SNAPC2, SNTA1, SOX1, SP2, SPAST, SPATA31F2P,
SRP14, SRRT, SSTR5, SUV39H2, TACR1, TAS2R10, TEX13B, TEX15, THAP9, TM6SF1, TMA16, TMEM143, TMEM238L, TNFSF11, TNP2, TONSL, TPP1, TRAPPC13, TRAV8-3, TREH, TRIM46, TRPA1, TRPM1, TSPY1, TTI2,
TTTY2, TULP2, USH2A, VCPIP1, VHL, VPS41, WBP4, WDR7, XYLB, YIPF5, YTHDC1, ZBED8, ZBTB24, ZDHHC13, ZNF221, ZNF225, ZNF234, ZNF254, ZNF292, ZNF343, ZNF407, ZNF440, ZNF460, ZNF614, ZSCAN9

Down-regulated or lower (300):
ACIN1, ACRV1, ADAMTSL2, ADAMTSL3, AGPAT3, ANAPC13, ANGPT2, ANKRD40CL, AOAH, AP1B1, APBB1IP, ARAF, ARHGAP19, ARHGDIB, ARL15, ART3, ASAP3, ASB4, ASB6, ATG4B, ATOSB, ATP2C1, ATRNL1, B3GNT4, BCL2L13,
BCLAF1, BCORL1, BIN3-IT1, BMP15, BMS1, BRD1, BRD8, C1orf21, C8B, CACNA1B, CADM3, CATR1, CCDC81, CCL16, CCT8L2, CD300C, CDC45, CDIPT, CENPN, CFAP68, CHCHD2, CHRD, CHRNB4, CHSY1, CILK1,
CISD1, CLPX, CNGB3, CNR2, COIL, COTL1, CPA4, CPS1-IT1, CRABP2, CRHBP, CRTAM, CSTPP1, CTBP2, CUL4B, CYLC1, CYP2A13, CYP2B6, CYP2C8, CYP2F1, CYP4A11, CYP7A1, DCAF11, DDX47, DDX56, DERA,
DEXI, DGKZ, DIAPH2-AS1, DNAJC11, DNAJC28, DNMBP, DNMT1, DOLK, DSG1, DUSP8, EDNRB, EDRF1, EFNA5, EGLN1, EIF2D, ELF5, EMILIN2, EPHA5, EXD3, F12, FAU, FBXW2, FCAR, FLOT1, FLRT1,
FN1, FOXRED2, FUS, FUT4, FXR2, FZR1, GABPB1, GJA5, GLG1, GLYAT, GNAO1, GNG12, GOLGA3, GPR22, GPR32, GPRIN2, GRAMD1B, GRB10, GUCA1B, H2BC14, HAO1, HARS1, HAS2, HDDC2, HMCES,
HMGXB4, IFNA10, IFNA4, IFNA8, ILRUN, IMPG1, JMJD7, KAT8, KCNA3, KCNK10, KIAA1654, KIF1C, KIR3DX1, KLHL18, KLHL25, KLKB1, KLRD1, KRT38, LAD1, LECT2, LILRA6, LMF1, LMTK1, LOC100131298, LOC100505960,
LPAL2, LPAR4, LPCAT3, MAP3K12, MAPRE3, MASP1, MBNL1, MBOAT7, MCM6, MCM9, MIA2, MIEF1, MRPS34, MTSS2, NALF1, NAT2, NDUFA1, NDUFA9, NELFA, NFIL3, NME3, NOD2, NOP2, NOX5, NPPB,
NRIP2, NTRK3, ODR4, OGFR, OLA1, OR12D2, OR52A1, OR5I1, OR7C2, OSBP2, PABPN1, PCBD1, PCDHB17P, PCGF2, PDE12, PDE6G, PDHB, PDZRN3, PIAS3, PIN1, PLAA, PLEKHA8P1, PLSCR3, PNN, POLR2I,
POLR3F, POP1, POU6F1, PPIB, PPWD1, PRKAA1, PRKAG2, PRORP, PRR3, PRRC2A, PRY, PSMB10, PTPRJ, QTRT2, RAB1B, RAB3D, RALB, RAP1B, RBBP4, RCOR1, RER1, RHD, RNF126P1, RPL35A, RPP38,
RPS6KA5, RRN3P1, RUSC2, RXRB, SAGE1, SAP30, SCN11A, SCN1A, SEC23IP, SEC62, SERP1, SF3B3, SFRP5, SGPL1, SLC15A1, SLC16A8, SLC25A28, SLC5A7, SLC68A1, SLC6A1, SMOX, SNAPC5, SRSF4, SSBP1, SSR2,
ST3GAL6, STX2, SULT1E1, SYNCRIP, TAPBP, TASOR, TBCD, TCF20, TCP10L3, TDG, TERF1, TFB1M, TGFBI, THNSL1, THSD7A, TIMP1, TLR4, TMEM121, TMEM53, TMSB15A, TNFRSF4, TOM1, TOP3A, TRAFD1, TRBC2,
TRD, TRPC4, TSHB, TSPAN32, TUBAL3, TUFM, UBA3, UBR2, UNC13B, VAMP3, VIPR2, WEE1, WHR1, WNT10B, XPNPEP3, XRCC6, YBX3, ZNF215, ZNF24, ZNF280B, ZNF282, ZNF354A, ZNF355P, ZNF672, ZSWIM8

Gene set: ITPR2 knockdown 96h HA1E
